# CPC011 VCAP 24H-hyperoside-10.0

Organism: Homo sapiens
Source: Enrichr library LINCS L1000 Chem Pert
Set type: genes differentially expressed after treatment with a drug or compound
Resource: https://clue.io/

Up-regulated or higher (65):
- ACSBG1 (acyl-CoA synthetase bubblegum family member 1)
- ACSL5 (acyl-CoA synthetase long chain family member 5)
- ADH5 (alcohol dehydrogenase 5 (class III), chi polypeptide)
- ALDH6A1 (aldehyde dehydrogenase 6 family member A1)
- ALG12 (ALG12 alpha-1,6-mannosyltransferase)
- APBA1 (amyloid beta precursor protein binding family A member 1)
- APPBP2 (amyloid beta precursor protein binding protein 2)
- ARHGEF3 (Rho guanine nucleotide exchange factor 3)
- ATF7IP (activating transcription factor 7 interacting protein)
- AZI2 (5-azacytidine induced 2)
- BAX (BCL2 associated X, apoptosis regulator)
- BHLHE40 (basic helix-loop-helix family member e40)
- BRD3OS (BRD3 opposite strand)
- C1orf35 (chromosome 1 open reading frame 35)
- C2 (complement C2)
- CA4 (carbonic anhydrase 4)
- CALM1 (calmodulin 1)
- CAPN6 (calpain 6)
- CASP6 (caspase 6)
- CCL18 (C-C motif chemokine ligand 18)
- CD84 (CD84 molecule)
- CDK8 (cyclin dependent kinase 8)
- CEBPD (CCAAT enhancer binding protein delta)
- CHEK1 (checkpoint kinase 1)
- CLDN15 (claudin 15)
- CLSPN (claspin)
- CNTNAP2 (contactin associated protein 2)
- COL4A3 (collagen type IV alpha 3 chain)
- CORO1A (coronin 1A)
- CYP2A7 (cytochrome P450 family 2 subfamily A member 7)
- DAP (death associated protein)
- DIMT1 (DIM1 rRNA methyltransferase and ribosome maturation factor)
- DMWD (DM1 locus, WD repeat containing)
- DYNLL1 (dynein light chain LC8-type 1)
- EPN2 (epsin 2)
- EPOR (erythropoietin receptor)
- ERG (ETS transcription factor ERG)
- FERMT2 (FERM domain containing kindlin 2)
- GCFC2 (GC-rich sequence DNA-binding factor 2)
- GLP1R (glucagon like peptide 1 receptor)
- GPR161 (G protein-coupled receptor 161)
- GYPA (glycophorin A (MNS blood group))
- HEXA (hexosaminidase subunit alpha)
- HLF (HLF transcription factor, PAR bZIP family member)
- IFNA2 (interferon alpha 2)
- KAT6A (lysine acetyltransferase 6A)
- KCNK5 (potassium two pore domain channel subfamily K member 5)
- MBNL1 (muscleblind like splicing regulator 1)
- ME2 (malic enzyme 2)
- MOG (myelin oligodendrocyte glycoprotein)
- NOSIP (nitric oxide synthase interacting protein)
- NPRL3 (NPR3 like, GATOR1 complex subunit)
- NTRK2 (neurotrophic receptor tyrosine kinase 2)
- NUP210 (nucleoporin 210)
- P2RY13 (purinergic receptor P2Y13)
- PAFAH1B1 (platelet activating factor acetylhydrolase 1b regulatory subunit 1)
- PIK3R3 (phosphoinositide-3-kinase regulatory subunit 3)
- PROS1 (protein S)
- PSMD9 (proteasome 26S subunit, non-ATPase 9)
- PTPRB (protein tyrosine phosphatase receptor type B)
- RALB (RAS like proto-oncogene B)
- SOS2 (SOS Ras/Rho guanine nucleotide exchange factor 2)
- SPAG7 (sperm associated antigen 7)
- TRAPPC6A (trafficking protein particle complex subunit 6A)
- WSB1 (WD repeat and SOCS box containing 1)

Down-regulated or lower (70):
- STUB1 (STIP1 homology and U-box containing protein 1)
- HNRNPC (heterogeneous nuclear ribonucleoprotein C)
- COPZ1 (coat protein complex I subunit zeta 1)
- H2AC4 (H2A clustered histone 4)
- CES3 (carboxylesterase 3)
- CD33 (CD33 molecule)
- H2AC8 (H2A clustered histone 8)
- COA1 (cytochrome c oxidase assembly factor 1)
- BTF3P11 (basic transcription factor 3 pseudogene 11)
- LSR (lipolysis stimulated lipoprotein receptor)
- H2BC8 (H2B clustered histone 8)
- AMBRA1 (autophagy and beclin 1 regulator 1)
- PIP4K2B (phosphatidylinositol-5-phosphate 4-kinase type 2 beta)
- ALDH18A1 (aldehyde dehydrogenase 18 family member A1)
- REEP4 (receptor accessory protein 4)
- TRPM3 (transient receptor potential cation channel subfamily M member 3)
- GTPBP4 (GTP binding protein 4)
- FGF14 (fibroblast growth factor 14)
- PSMG1 (proteasome assembly chaperone 1)
- SHB (SH2 domain containing adaptor protein B)
- CDKN2D (cyclin dependent kinase inhibitor 2D)
- TADA3 (transcriptional adaptor 3)
- H2AC6 (H2A clustered histone 6)
- GK (glycerol kinase)
- CLK4 (CDC like kinase 4)
- ARMC9 (armadillo repeat containing 9)
- CDC6 (cell division cycle 6)
- HOMER2 (homer scaffold protein 2)
- CARD8 (caspase recruitment domain family member 8)
- DUSP3 (dual specificity phosphatase 3)
- ANGPTL4 (angiopoietin like 4)
- GUF1 (GTP binding elongation factor GUF1)
- DDX27 (DEAD-box helicase 27)
- PAK4 (p21 (RAC1) activated kinase 4)
- NPHS1 (NPHS1 adhesion molecule, nephrin)
- TAF6 (TATA-box binding protein associated factor 6)
- GNAI1 (G protein subunit alpha i1)
- SPTAN1 (spectrin alpha, non-erythrocytic 1)
- COPZ2 (coat protein complex I subunit zeta 2)
- ADRB2 (adrenoceptor beta 2)
- NPEPL1 (aminopeptidase like 1)
- GFI1B (growth factor independent 1B transcriptional repressor)
- DDB2 (damage specific DNA binding protein 2)
- ABHD2 (abhydrolase domain containing 2, acylglycerol lipase)
- EED (embryonic ectoderm development)
- IL1B (interleukin 1 beta)
- DIPK2B (divergent protein kinase domain 2B)
- GUCY1A2 (guanylate cyclase 1 soluble subunit alpha 2)
- FGFR3 (fibroblast growth factor receptor 3)
- HNRNPL (heterogeneous nuclear ribonucleoprotein L)
- OPLAH (5-oxoprolinase, ATP-hydrolysing)
- BCL6 (BCL6 transcription repressor)
- ASAH1 (N-acylsphingosine amidohydrolase 1)
- DEGS1 (delta 4-desaturase, sphingolipid 1)
- GNL3L (G protein nucleolar 3 like)
- LAGE3 (L antigen family member 3)
- SMNDC1 (survival motor neuron domain containing 1)
- TGFBR2 (transforming growth factor beta receptor 2)
- PPARG (peroxisome proliferator activated receptor gamma)
- GABBR2 (gamma-aminobutyric acid type B receptor subunit 2)
- LINC00652 (long independently transcribed non-coding RNA 652)
- REEP5 (receptor accessory protein 5)
- CACFD1 (calcium channel flower domain containing 1)
- ARMC8 (armadillo repeat containing 8)
- C6orf62 (chromosome 6 open reading frame 62)
- AKT1 (AKT serine/threonine kinase 1)
- SNCA (synuclein alpha)
- PLEKHH3 (pleckstrin homology, MyTH4 and FERM domain containing H3)
- ADM (adrenomedullin)
- CAPZB (capping actin protein of muscle Z-line subunit beta)
